Gene list: CPC014 SKB 24H-g3420-10.0
Species: Homo sapiens
Database: Enrichr library LINCS L1000 Chem Pert
Set type: genes differentially expressed after treatment with a drug or compound
Resource: https://clue.io/

Up-regulated or higher (35):
ATP6V0E1 KHDRBS3 AKR1C1 ITGB3 DDB1 FTSJ1 BRAP KAT7 BET1 ATXN7L1 ARPP19 AMDHD2 NR2F6 ABHD2 CHIC2 PMPCA ASCL1 DHRS12 ASGR2 PTPN12 BRCA2 ST3GAL6 PRY CREBBP CEP135
PNLIPRP2 GNAI3 ATP9A DDX52 CHCHD7 DMTN AKAP13 ASMT OTOF NPBWR2

Down-regulated or lower (36):
- BTD (biotinidase)
- CA5BP1 (carbonic anhydrase 5B pseudogene 1)
- PLP1 (proteolipid protein 1)
- NUMA1 (nuclear mitotic apparatus protein 1)
- NRIP2 (nuclear receptor interacting protein 2)
- ITGB2 (integrin subunit beta 2)
- FBXW10B (F-box and WD repeat domain containing 10B)
- ATP2B2 (ATPase plasma membrane Ca2+ transporting 2)
- AKR1C3 (aldo-keto reductase family 1 member C3)
- CCDC92 (coiled-coil domain containing 92)
- AURKA (aurora kinase A)
- WEE1 (WEE1 G2 checkpoint kinase)
- DTNA (dystrobrevin alpha)
- DVL1 (dishevelled segment polarity protein 1)
- SLC38A7 (solute carrier family 38 member 7)
- SLC29A1 (solute carrier family 29 member 1 (Augustine blood group))
- BIRC5 (baculoviral IAP repeat containing 5)
- ARHGAP26 (Rho GTPase activating protein 26)
- RREB1 (ras responsive element binding protein 1)
- HAVCR1 (hepatitis A virus cellular receptor 1)
- POLD4 (DNA polymerase delta 4, accessory subunit)
- NRIP3 (nuclear receptor interacting protein 3)
- PLSCR2 (phospholipid scramblase 2)
- PLK1 (polo like kinase 1)
- PKLR (pyruvate kinase L/R)
- LHCGR (luteinizing hormone/choriogonadotropin receptor)
- OPLAH (5-oxoprolinase, ATP-hydrolysing)
- TAPBPL (TAP binding protein like)
- TLR5 (toll like receptor 5)
- NRXN2 (neurexin 2)
- CEBPZ (CCAAT enhancer binding protein zeta)
- TEX264 (testis expressed 264, ER-phagy receptor)
- ATP6V0A1 (ATPase H+ transporting V0 subunit a1)
- HSPG2 (heparan sulfate proteoglycan 2)
- ACAA2 (acetyl-CoA acyltransferase 2)
- HUS1 (HUS1 checkpoint clamp component)
